Set: Targeting Evasion Antiangiogenic Therapy GSE80436 3
Species: Mus musculus
Database: Enrichr library RNAseq Automatic GEO Signatures Mouse
Study: GSE80436
Set type: genes differentially expressed between conditions of a GEO RNA-seq study

Up-regulated or higher (250):
Acvr2a Adam15 Adh1 Aldoa Amdhd2 Amer3 Ang Angptl6 Ankrd55 Apol9b Armh4 Atf5 Atosb Atp1a3 Atp8b5 B4galnt4 Bace2 Bbln Bcan Bnip3 Boc Cabp7 Cacnb3 Cacng3 Calb1
Ccdc107 Ccdc198 Ccdc27 Ccl21a Cd59a Cd63 Cdo1 Cfap47 Chchd10 Chgb Chst8 Cib3 Cilp Cldn6 Clstn3 Clu Cmbl Col9a2 Comtd1 Copz2 Cox6a2 Cpne5 Creb3l1 Creg1 Creld1
Cyb5r1 Cyp4v3 Cyp7b1 Dcaf12l1 Ddit3 Decr1 Dnajb5 Egln3 Ehhadh Eno2 Eps8l2 Fah Fam117a Fam149a Ffar2 Flcn Frmpd1 Frzb Fxyd3 Gaa Gad1 Gdf11 Glmp Glrx5 GM28046
Gm2830 Gm28438 Gm3005 Gm3164 Gm3248 Gnpda1 Gpld1 Gpm6a Gprc5c Gsdma Gsta4 Gstm1 Gstm5 Gstt1 Hdac11 Hexa Hgfac Hmga1 Igf2 Ighv1-22 Il11ra1 Inha Irx2 Itgb8 Jph1
Kcna6 Kcnk3 Kcnn3 Kctd15 Kif1a Kl Klf15 Klhdc8a Krt1 Laptm4b Large1 Lgals3bp Lgalsl Lgi2 Lhx6 Lmo4 Lmx1b Lonp1 Lrp3 Lrrc9 Ltbr Ltk Lzts2 Man1a MARC2
Mcub Mgmt Mmp3 Mmrn1 Mrps34 Myh14 Naga Ncald Necab2 Nell1 Nmnat2 Nol3 Npr2 Nr1h4 Nr4a1 Nrsn1 Oasl1 Odad2 Olfm1 Or2t48 Orai2 Orc4 Osbpl6 Pbx3 Pcbd1
Pcdha1 Pcdha11 Pcdhb20 Pcdhga2 Pcdhga7 Pcdhga9 Pcsk9 Pepd Pgghg Pgrmc1 Phyhip Pigr Pklr Pkp3 Pla2g12a Plaat1 Pld3 Plekhg6 Plpp2 Podxl2 Ppm1h Ppt2 Prrt1 Prxl2a Prxl2b
Ptn Pxn Qng1 Rab11fip5 Rab43 Rabac1 Rasd2 Rec8 Reck Rell2 Rem2 Rgma Rhpn2 Rimklb Rnasek Rnf112 Rnf43 Ror2 Rpl36 Rps21 Rragd Rusc1 Rxylt1 S100a10 Sars1
Scnn1a Sec16b Selenom Sema4a Serpina10 Serpina1b Sez6l Sh3gl3 Slc15a2 Slc16a11 Slc17a6 Slc22a23 Slc41a1 Slc46a3 Slc7a4 Smim1 Snrpn Sord Sprn Sqor Srsf12 St8sia5 Stk26 Stxbp6 Sult1c2
Sytl1 Tdrp Thnsl2 Tigd2 TMEM28 Tmem45b Tmem8b Tmem9 Tpd52l1 Tram1l1 Trgc2 Trib3 Trpa1 Tspan6 Ttr Uap1l1 Unc5cl Upp1 Ush1g Vipr2 Vrtn Vstm5 Zfp105 Zfp641 Zfp820

Down-regulated or lower (250):
9430015G10Rik, Abat, Abhd12b, AC152063.15, Adamdec1, Adamts13, Adamts19, Adamts20, Adcy1, Adgrl2, Ankle1, Anks3, Aqp4, Arhgap19, Arhgap28, Arhgef10l, Asap2, Astn2, Asxl3, Atp10a, Rad54l, Aurkb, Bank1, Bard1, Bcat1,
Bcl6b, Bglap3, Bora, Brca1, Btnl7-ps, Cacng7, Calcrl, Camta1, Carhsp1, Casp3, Ccna1, Ccnb3, Ccp110, Cd22, Cd300lf, Cd38, Cd79a, Cd84, Cdc25c, Cdh19, Cdk19, Cdon, Cenpa, Cenpl, Cep20,
Cer1, Chl1, Chst9, Cldn1, Clec16a, Clgn, Clspn, Cnnm1, Cntd1, Cntrl, Col6a6, Cpped1, Crebbp, Cxcr4, Cyp2b27-ps, Cyp4x1, Dab1, Cit, Dlc1, Dlgap5, Dlk1, Dnah2, Dock4, Dpp10, E2f2,
E2f7, E2f8, Erich3, Esco2, Fam111a, Fanca, Fancd2, Fbln7, Flna, Fmn2, Fmo1, Foxd2, Foxm1, Gabpb1, Glis1, Glra3, Glyr1, Gm10693, Gm12573, Gm13081, Gm14444, Gm18358, Gm2011, Gm20795, Gm21757,
Gm21765, Gm21840, Gm21848, Gm21854, Gm21985, Gm44544, Gm4960, Gm7663, Gm826, Greb1l, Grid2, Grm8, Gspt1, H2ax, Hapstr1, Hhip, Hmox2, Ica1l, Ifi213, Igfbp2, Igsf21, Il22ra1, Kash5, Kcnk9, Kif11,
Kif14, Kif15, Kif18b, Kifc1, Kifc5b, Kit, Klf7, Kntc1, Ky, Lama2, Lmnb1, Lrp8, Mafb, Marf1, Mast1, Mast2, Mastl, Meiosin, Mis18bp1, Mmd2, Mrtfb, Msh3, Nasp, Nav3, Ncaph,
Ndc80, Nde1, Neil3, Nin, Nmral1, Notch3, Npcd, Nrk, Ntrk3, Nubp1, Oat, Onecut2, Or2y7, Or7e166, Pak3, Parn, Pcdh17, Pcdha5, Pcdhb11, Pcdhb5, Pcdhgb1, Pcdhgb6, Pclaf, Pcnx2, Pdxdc1,
Pdzrn3, Peak1, Per3, Phex, Pif1, Pira2-ps2, Pla2g2f, Plekhg1, Plekhn1, Plk2, Plk5, Plod2, Plscr4, Plxna4, Plxnc1, Pm20d1, Pmm2, Pou2f2, Ppl, Ppp1r27, Ppp4r1l-ps, Pmp22, Rad51ap1, Rad54b, Rgn,
Rmi2, Rnf152, Rps8-ps1, Rrm2, Rrn3, Sass6, Sertad4b, Sim1, Six1, Slc25a37, Slc28a2b, Slc5a4a, Slc9a5, Slx4, Smoc1, Snx29, Spag5, Specc1, Srl, Srrm4, St8sia3, Stil, Sv2b, Syne2, Synpo2,
Th, Tle1, Tmem186, Traip, Trap1, Trim67, Txndc11, Ubn1, Ulbp1, Ulk4, Unc5c, Usp7, Vat1l, Vcam1, Vmn2r96, Vwa5a, Xlr3a, Xlr3c, Zc3h7a, Zfp385c, Zfp750, Zfp839, Zim1, Zmym1, Zwilch
